# CPC006 HCC515 6H-rottlerin ncgc00025228-11-9.68

Organism: Homo sapiens
Source: Enrichr library LINCS L1000 Chem Pert
Set type: genes differentially expressed after treatment with a drug or compound
Resource: https://clue.io/

Up-regulated or higher (22):
- ADH5 (alcohol dehydrogenase 5 (class III), chi polypeptide)
- AQP1 (aquaporin 1 (Colton blood group))
- ARID5B (AT-rich interaction domain 5B)
- ATP1A1 (ATPase Na+/K+ transporting subunit alpha 1)
- ATP2C1 (ATPase secretory pathway Ca2+ transporting 1)
- ATXN10 (ataxin 10)
- C5 (complement C5)
- CAT (catalase)
- CCL25 (C-C motif chemokine ligand 25)
- CDK10 (cyclin dependent kinase 10)
- CEP76 (centrosomal protein 76)
- COPS7A (COP9 signalosome subunit 7A)
- DHRS7 (dehydrogenase/reductase 7)
- ECEL1 (endothelin converting enzyme like 1)
- EMC7 (ER membrane protein complex subunit 7)
- PHKB (phosphorylase kinase regulatory subunit beta)
- PTK2B (protein tyrosine kinase 2 beta)
- RAP1GAP (RAP1 GTPase activating protein)
- REX1BD (required for excision 1-B domain containing)
- UTP14A (UTP14A small subunit processome component)
- UTP25 (UTP25 small subunit processome component)
- VAPB (VAMP associated protein B and C)

Down-regulated or lower (13):
- ADRA1A (adrenoceptor alpha 1A)
- APRT (adenine phosphoribosyltransferase)
- AURKA (aurora kinase A)
- CENPC (centromere protein C)
- CPOX (coproporphyrinogen oxidase)
- DPF2 (double PHD fingers 2)
- EED (embryonic ectoderm development)
- KIAA0509
- NRG1 (neuregulin 1)
- RB1 (RB transcriptional corepressor 1)
- TACC2 (transforming acidic coiled-coil containing protein 2)
- TEAD3 (TEA domain transcription factor 3)
- TXNRD1 (thioredoxin reductase 1)
